Organism: Homo sapiens
Source: Harmonizome dataset NIBR DRUG-seq U2OS MoA Box Gene Expression Profiles
Set type: drug perturbation
Association: gene-drug perturbation associations by differential expression of gene following drug perturbation
Measurement: gene expression by RNA-seq

Increased expression (28):
MYL2 NONO TMSB10 RPS16 CALM2 CCT7 DHRS2 FAU SNRPD2 APRT RPS15 RPL15 RPL37A IFI27L2 RPS15A ARF5 POLR2L C19orf33 TP63 NDUFA9 TIMM8B RPLP2 PSMB3 ROMO1 RNASEK
NAA38 FBL CRYAB

Decreased expression (58):
RPS7, MED27, ESRRA, WDR55, PKM, ELAVL1, RBM15B, PCBP1, ADA, ABCB9, OS9, TAB1, MCRIP2, POTEF, DTL, MAP3K3, GCN1, RAB11FIP5, GDI1, TRAPPC9, PRKAB1, ENO1, TRIM25, DAB2IP, IKBKE,
ZBED1, YWHAE, IMPA2, PHGDH, USP19, PPP1R16A, AQR, CLASP1, HAUS7, CCDC86, XPO5, BORCS8, MELTF, SMURF1, MAD1L1, HSPA1A, ESYT1, PRIM2, HOXB3, DAGLA, ZKSCAN5, DNAJC14, STAT1, SP2, PLA2G12A,
WDR43, SUPT20H, YPEL5, ZNF599, FAM120C, LRSAM1, SUPT4H1, PBX3

Gene list: BE-37-IC77_10uM
Dose=10uM, Oleanolic Acid, G-Protein Coupled Bile Acid Receptor 1 Agonists;Protein Tyrosine Phosphatase PTP-1B Inhibitors;LDL Antioxidants;Insulin Secretagogues;Secretory Phospholipase A2 (sPLA2) Inhibitors targeting PLA2G2A, PTPN1, PTPN2, AKR1B10, GPBAR1 (Novartis, 10494)
Link: https://pubchem.ncbi.nlm.nih.gov/compound/10494
